# Norepinephrine (hydrochloride)_LOX-IMVI

Organism: Homo sapiens
Source: Harmonizome dataset Tahoe Therapeutics Tahoe 100M Perturbation Atlas
Set type: drug perturbation
Association: gene-drug perturbation associations by differential expression of gene following drug perturbation
Measurement: gene expression by RNA-seq

Norepinephrine (hydrochloride) perturbation in LOX-IMVI cell line (Tahoe Therapeutics)

Increased expression (100):
- AKAP12 (A-kinase anchoring protein 12)
- NEDD4L (NEDD4 like E3 ubiquitin protein ligase)
- HNRNPA2B1 (heterogeneous nuclear ribonucleoprotein A2/B1)
- FTL (ferritin light chain)
- CD44 (CD44 molecule (IN blood group))
- EXT1 (exostosin glycosyltransferase 1)
- TRIO (trio Rho guanine nucleotide exchange factor)
- AHNAK (AHNAK nucleoprotein)
- ERRFI1 (ERBB receptor feedback inhibitor 1)
- RPS6 (ribosomal protein S6)
- NALF1 (NALCN channel auxiliary factor 1)
- MYO10 (myosin X)
- HMGA2 (high mobility group AT-hook 2)
- HSP90AA1 (heat shock protein 90 alpha family class A member 1)
- RTN4 (reticulon 4)
- YWHAZ (tyrosine 3-monooxygenase/tryptophan 5-monooxygenase activation protein zeta)
- NDRG1 (N-myc downstream regulated 1)
- UGCG (UDP-glucose ceramide glucosyltransferase)
- PDE4D (phosphodiesterase 4D)
- PABPC1 (poly(A) binding protein cytoplasmic 1)
- RPL27 (ribosomal protein L27)
- MAP4K4 (mitogen-activated protein kinase kinase kinase kinase 4)
- SERPINE1 (serpin family E member 1)
- MT2A (metallothionein 2A)
- EIF4G2 (eukaryotic translation initiation factor 4 gamma 2)
- NAV1 (neuron navigator 1)
- RPLP0 (ribosomal protein lateral stalk subunit P0)
- SMAD3 (SMAD family member 3)
- DST (dystonin)
- ZSWIM6 (zinc finger SWIM-type containing 6)
- MAP1B (microtubule associated protein 1B)
- TANC2 (tetratricopeptide repeat, ankyrin repeat and coiled-coil containing 2)
- MBNL1 (muscleblind like splicing regulator 1)
- TOP2A (DNA topoisomerase II alpha)
- ERBIN (erbb2 interacting protein)
- ALCAM (activated leukocyte cell adhesion molecule)
- FNDC3B (fibronectin type III domain containing 3B)
- RUNX1 (RUNX family transcription factor 1)
- RPL4 (ribosomal protein L4)
- ITGA6 (integrin subunit alpha 6)
- MED13L (mediator complex subunit 13L)
- LPP (LIM domain containing preferred translocation partner in lipoma)
- STC1 (stanniocalcin 1)
- IMMP2L (inner mitochondrial membrane peptidase subunit 2)
- POTEF (POTE ankyrin domain family member F)
- SPRED2 (sprouty related EVH1 domain containing 2)
- TMBIM6 (transmembrane BAX inhibitor motif containing 6)
- PPFIBP1 (PPFIB scaffold protein 1)
- LIMA1 (LIM domain and actin binding 1)
- INTS6 (integrator complex subunit 6)
- MYH9 (myosin heavy chain 9)
- KLF12 (KLF transcription factor 12)
- BCAR3 (BCAR3 adaptor protein, NSP family member)
- DYNC1H1 (dynein cytoplasmic 1 heavy chain 1)
- CRIM1 (cysteine rich transmembrane BMP regulator 1)
- NFAT5 (nuclear factor of activated T cells 5)
- RND3 (Rho family GTPase 3)
- RPS12 (ribosomal protein S12)
- CCN2 (cellular communication network factor 2)
- IGFBP3 (insulin like growth factor binding protein 3)
- YBX1 (Y-box binding protein 1)
- PARD3 (par-3 family cell polarity regulator)
- PPP3CA (protein phosphatase 3 catalytic subunit alpha)
- DCBLD2 (discoidin, CUB and LCCL domain containing 2)
- HMGA1 (high mobility group AT-hook 1)
- FAT1 (FAT atypical cadherin 1)
- JMJD1C (jumonji domain containing 1C)
- VCL (vinculin)
- PITPNC1 (phosphatidylinositol transfer protein cytoplasmic 1)
- TPI1 (triosephosphate isomerase 1)
- TXNRD1 (thioredoxin reductase 1)
- APLP2 (amyloid beta precursor like protein 2)
- ATXN1 (ataxin 1)
- MYOF (myoferlin)
- TMPRSS15 (transmembrane serine protease 15)
- SIPA1L3 (signal induced proliferation associated 1 like 3)
- KCNMA1 (potassium calcium-activated channel subfamily M alpha 1)
- ATP2B1 (ATPase plasma membrane Ca2+ transporting 1)
- CORO1C (coronin 1C)
- ARF4 (ARF GTPase 4)
- ABL2 (ABL proto-oncogene 2, non-receptor tyrosine kinase)
- NUCKS1 (nuclear casein kinase and cyclin dependent kinase substrate 1)
- TRIP12 (thyroid hormone receptor interactor 12)
- IPO7 (importin 7)
- CCNL1 (cyclin L1)
- PFN1 (profilin 1)
- FLNB (filamin B)
- KLF6 (KLF transcription factor 6)
- RPS25 (ribosomal protein S25)
- SLC2A3 (solute carrier family 2 member 3)
- UAP1 (UDP-N-acetylglucosamine pyrophosphorylase 1)
- PTPN14 (protein tyrosine phosphatase non-receptor type 14)
- NABP1 (nucleic acid binding protein 1)
- SPTBN1 (spectrin beta, non-erythrocytic 1)
- PCBP2 (poly(rC) binding protein 2)
- MICAL2 (microtubule associated monooxygenase, calponin and LIM domain containing 2)
- DDAH1 (dimethylarginine dimethylaminohydrolase 1)
- CENPF (centromere protein F)
- LDHA (lactate dehydrogenase A)
- ANXA5 (annexin A5)

Decreased expression (100):
DTNA GAPDH HSP90B1 MMP12 VIM RPS27A UBC TMSB10 PHACTR1 HSPA5 LSAMP KDM3A EEF2 ENKUR RBMS3 CXCL8 MAPKAP1 CANX WDR45B ADAMTS6 SLC8A1 P4HA1 PRKG1 PTMA P4HB
JUN NPM1 LOC112694756 TM4SF1 PBX3 ANXA2 DSCAM ANTXR2 CNOT2 SBF2 CDH13 KIAA1217 SAFB2 FGFR1 PRKCE MAP3K20 ARB2A ARFGEF3 RAD21 ZNF804A APP ZCCHC7 ANK3 TAS2R14 NRP2
HNRNPU EPB41L2 KYNU PPFIA1 LIMS1 RPL14 ENO1 TAF1D CDC50A HOOK2 SAMD3 IFI16 SRRM2 GOLGA4 GOLT1B PLOD2 LMAN1 HSP90AB1 WDR43 ST3GAL6 SPDYA EIF1 NRF1 WSB1 EIF3H
LIMCH1 PAN3 RPL34 PPP1R12A ITGB1 MAP4 CALU PSMD14 EIF3B DGKI BMAL2 SUPT3H PTK2 ASCC3 EEF1G CDK14 RPL23 NAV3 WWP1 NEDD4 RBM25 SRSF11 CALR SMG7 NETO1
